BRD-K88625236_NONOXYNOL-9_PC3_24.0_h_10.0_um
Homo sapiens, Harmonizome dataset LINCS L1000 CMAP Signatures of Differentially Expressed Genes for Small Molecules

Set type: small molecule perturbation
Association: gene-small molecule associations by differential expression of gene following small molecule perturbation
Measurement: gene expression by L1000 assay

Increased expression (53):
1060P11.3 AARS1 AGR2 ALDOC AREG ARHGEF2 ASNS BNIP3 BNIP3L CA2 CAPG CARS1 CBS CCL4 CDH1 CEBPG CHAC1 CTH DDIT4 DSP ENPP2 GARS1 GPM6B GTPBP2 H1-0
HBB HILPDA HMOX1 IGFBP3 IL1B MALL MAN2A1 MINK1 MTHFD2 PCK2 PFKFB3 PHGDH PLIN2 PSAT1 RIOK3 SARS1 SEL1L3 SHMT2 SLC7A1 SLC7A11 SLC7A5 STC2 TGFA TNIP1 TRIB3
TST VEGFA WARS1

Decreased expression (23):
- CCNA2 (cyclin A2)
- CLU (clusterin)
- CNN3 (calponin 3)
- COX11 (cytochrome c oxidase copper chaperone COX11)
- DAB2 (DAB adaptor protein 2)
- DNAJA1 (DnaJ heat shock protein family (Hsp40) member A1)
- EFEMP1 (EGF-like fibulin extracellular matrix protein 1)
- G3BP1 (G3BP stress granule assembly factor 1)
- GMNN (geminin DNA replication inhibitor)
- HOXC6 (homeobox C6)
- HSPA8 (heat shock protein family A (Hsp70) member 8)
- KIF20A (kinesin family member 20A)
- MRPL3 (mitochondrial ribosomal protein L3)
- NR2F2 (nuclear receptor subfamily 2 group F member 2)
- OLFM1 (olfactomedin 1)
- PIN1 (peptidylprolyl cis/trans isomerase, NIMA-interacting 1)
- PLA2G2A (phospholipase A2 group IIA)
- RXYLT1 (ribitol xylosyltransferase 1)
- SERPING1 (serpin family G member 1)
- SMYD2 (SET and MYND domain containing 2)
- SYBU (syntabulin)
- TMEM97 (transmembrane protein 97)
- TUBB2A (tubulin beta 2A class IIa)
